TGX-221
Homo sapiens, Enrichr library Proteomics Drug Atlas 2023

Set type: proteins whose abundance changes after treatment with a compound
Resource: https://www.nature.com/articles/s41587-022-01539-0

Up-regulated or higher (144):
ABCC3 ABTB1 ACY1 AFG1L AKIRIN2 ARHGEF35 ARMC7 ASAH1 ASF1B AZGP1 BAHCC1 BCAS3 C2CD3 C2CD4C C7 CALCOCO1 CCDC14 CCPG1 CECR2 CEMIP CNTNAP3 COQ4 COQ8A CYP24A1 CYP4V2
DCLRE1C DGKE DHFR DKK1 DUOX1 DUSP4 DYSF EAPP EGR1 ELK1 FAM161A FAM3C FAS FDFT1 FOSL1 GABARAPL1 GALNT11 GLI2 GPRC5A GREB1 HDDC3 HMGCR HNRNPK HS3ST1 IFITM3
IRS2 ITFG2 JMY KANK3 KIAA1958 KIFC3 LCP1 LRRK1 MAP1LC3B2 MAP4K4 MBOAT2 MCL1 METTL6 MGMT MLF1 MNX1 MRPL33 MSL2 MT1E MT2A MUTYH MYT1 MZT2B NABP2 NBR1
NCOR1 NDOR1 NDST1 NOP10 NR1D1 NR4A1 NR4A2 OBSL1 ODC1 OTUD5 PAQR7 PBXIP1 PCBD1 PCDHGA10 PDCD4 PDE3B PDZD11 PFKFB1 PHLPP1 PIP POC1B PPP1R11 RAD51B RAP2C RB1CC1
RBMXL2 RETREG3 RGS19 RIBC2 RPS21 SCLT1 SEMA3A SERINC5 SERPINE1 SET SFI1 SH3BP5L SLC26A2 SLC38A7 SLC43A2 SMARCD3 SOX6 SPPL2A SQSTM1 SRD5A3 STMN1 STX1A SVIP THSD4 TM7SF3
TMC6 TMEM14C TMEM200A TNS2 TPGS1 TRAF3IP2 TRAPPC6A TRIB1 TSPAN5 TTLL5 TTYH3 VIM ZDHHC12 ZFP1 ZFP36L1 ZNF445 ZNF627 ZNF646 ZNF7

Down-regulated or lower (144):
ADGRE2, AGFG2, ANGPTL4, ANKRD2, ANKRD22, AP1S2, ARID5B, ASAP3, ASB6, ATF3, ATP5PF, BANF1, BCAM, BHLHE40, CADPS, CAV1, CCDC158, CCN3, CD59, CDK10, CDKN1A, CETN1, CLTCL1, COX18, CYP1A1,
DAP, DBF4, DMTF1, DNAJC22, DOP1A, DTWD2, DYNC2LI1, E2F3, ECE1, EIF2B4, ELF2, ELF3, ELL3, F3, FAM241B, FGFR4, FKTN, FOXO3, FRS2, GPATCH3, HACE1, HGH1, HIF1A, HK3, HLA-B,
HLA-E, HNRNPU, HOXB4, HOXB9, HPCAL4, IL10RB, JOSD1, JPT1, LIX1L, LRP12, LRP4, LSM11, LYSMD3, MARCHF6, MCFD2, METAP2, METTL8, MEX3C, MGAT4B, MLXIPL, MTPN, MYH3, MYO7B, MYO9A, NDUFAB1,
NEU1, NOP16, NUCB1, OSTM1, PACC1, PKHD1L1, PML, PPM1H, PPP1R2B, PRAF2, PRIMPOL, PROCR, PRSS8, PSAT1, PSMC1, PTPRB, RAB24, RAET1G, RNASE4, RND3, RNF181, RPE, RTN4RL2, SEMA7A, SESN1,
SESN2, SEZ6L2, SGCE, SGMS2, SH2B2, SHTN1, SIPA1L2, SLC16A3, SLC1A3, SLC41A3, SLC61A1, SLC6A6, SP100, SPINT1, SPOPL, STEAP3, SUSD2, SYN1, SYT17, SYT7, TACSTD2, TAF1D, TDG, TIMM8B, TMCC3,
TMSB10, TMTC2, TPK1, TPPP, TREX1, TRIM14, TSPAN31, UBE2G1, UBTD1, UNC13D, VAPA, VSIR, WASHC3, WSB2, ZBTB49, ZFAND2A, ZIC2, ZNF431, ZSWIM7
